Organism: Homo sapiens
Source: Harmonizome dataset Tahoe Therapeutics Tahoe 100M Perturbation Atlas
Set type: drug perturbation
Association: gene-drug perturbation associations by differential expression of gene following drug perturbation
Measurement: gene expression by RNA-seq

Increased expression (100):
- ZSWIM6 (zinc finger SWIM-type containing 6)
- GAPDH (glyceraldehyde-3-phosphate dehydrogenase)
- EXT1 (exostosin glycosyltransferase 1)
- GBE1 (1,4-alpha-glucan branching enzyme 1)
- RASAL2 (RAS protein activator like 2)
- HIVEP2 (HIVEP zinc finger 2)
- INTS6 (integrator complex subunit 6)
- HSP90AA1 (heat shock protein 90 alpha family class A member 1)
- ANKRD28 (ankyrin repeat domain 28)
- HERC4 (HECT and RLD domain containing E3 ubiquitin protein ligase 4)
- LIMCH1 (LIM and calponin homology domains 1)
- PALLD (palladin, cytoskeletal associated protein)
- ABL2 (ABL proto-oncogene 2, non-receptor tyrosine kinase)
- SQSTM1 (sequestosome 1)
- PITPNC1 (phosphatidylinositol transfer protein cytoplasmic 1)
- NR3C1 (nuclear receptor subfamily 3 group C member 1)
- CRIM1 (cysteine rich transmembrane BMP regulator 1)
- VCL (vinculin)
- NTN4 (netrin 4)
- SEMA4A (semaphorin 4A)
- SFTPA2 (surfactant protein A2)
- GPC6 (glypican 6)
- MYOF (myoferlin)
- ATP2B1 (ATPase plasma membrane Ca2+ transporting 1)
- NXN (nucleoredoxin)
- AGPAT4 (1-acylglycerol-3-phosphate O-acyltransferase 4)
- LTBP1 (latent transforming growth factor beta binding protein 1)
- AEBP2 (AE binding protein 2)
- SVIL (supervillin)
- GPATCH2L (G-patch domain containing 2 like)
- FNDC3B (fibronectin type III domain containing 3B)
- CDH11 (cadherin 11)
- CLIP2 (CAP-Gly domain containing linker protein 2)
- NRG1 (neuregulin 1)
- CAMK1D (calcium/calmodulin dependent protein kinase ID)
- RABGEF1 (RAB guanine nucleotide exchange factor 1)
- SAMD4A (sterile alpha motif domain containing 4A)
- GALNT2 (polypeptide N-acetylgalactosaminyltransferase 2)
- STC2 (stanniocalcin 2)
- RPS12 (ribosomal protein S12)
- RAB10 (RAB10, member RAS oncogene family)
- RFX2 (regulatory factor X2)
- ARIH1 (ariadne RBR E3 ubiquitin protein ligase 1)
- ATF6 (activating transcription factor 6)
- PLCB1 (phospholipase C beta 1)
- HMGA2 (high mobility group AT-hook 2)
- PDLIM5 (PDZ and LIM domain 5)
- TPT1 (tumor protein, translationally-controlled 1)
- SEMA3C (semaphorin 3C)
- ITGA2 (integrin subunit alpha 2)
- FHIT (fragile histidine triad diadenosine triphosphatase)
- CCSER1 (coiled-coil serine rich protein 1)
- KCNMA1 (potassium calcium-activated channel subfamily M alpha 1)
- LYST (lysosomal trafficking regulator)
- NFATC2 (nuclear factor of activated T cells 2)
- IMMP2L (inner mitochondrial membrane peptidase subunit 2)
- TBC1D8 (TBC1 domain family member 8)
- IFI6 (interferon alpha inducible protein 6)
- OXR1 (oxidation resistance 1)
- SEPTIN9 (septin 9)
- SOX9 (SRY-box transcription factor 9)
- DUSP16 (dual specificity phosphatase 16)
- B2M (beta-2-microglobulin)
- ACTG1 (actin gamma 1)
- ABLIM1 (actin binding LIM protein 1)
- PLEKHA5 (pleckstrin homology domain containing A5)
- ASPH (aspartate beta-hydroxylase)
- MCL1 (MCL1 apoptosis regulator, BCL2 family member)
- SLC5A3 (solute carrier family 5 member 3)
- S100A10 (S100 calcium binding protein A10)
- SLC35F3 (solute carrier family 35 member F3)
- SDC2 (syndecan 2)
- PDE4D (phosphodiesterase 4D)
- ATP1B1 (ATPase Na+/K+ transporting subunit beta 1)
- ZC3H12C (zinc finger CCCH-type containing 12C)
- UBAP2 (ubiquitin associated protein 2)
- TSHZ2 (teashirt zinc finger homeobox 2)
- DSTN (destrin, actin depolymerizing factor)
- LHFPL2 (LHFPL tetraspan subfamily member 2)
- SIK3 (SIK family kinase 3)
- RPL37 (ribosomal protein L37)
- SIRT1 (sirtuin 1)
- AKAP12 (A-kinase anchoring protein 12)
- RACK1 (receptor for activated C kinase 1)
- ENO1 (enolase 1)
- LOC102724023 (glutamine amidotransferase class 1 domain containing 3B)
- RPS27 (ribosomal protein S27)
- NALF1 (NALCN channel auxiliary factor 1)
- RND3 (Rho family GTPase 3)
- SLC38A2 (solute carrier family 38 member 2)
- TTC19 (tetratricopeptide repeat domain 19)
- CTSB (cathepsin B)
- FOSB (FosB proto-oncogene, AP-1 transcription factor subunit)
- LOXL2 (lysyl oxidase like 2)
- RASEF (RAS and EF-hand domain containing)
- ABR (ABR activator of RhoGEF and GTPase)
- ABTB2 (ankyrin repeat and BTB domain containing 2)
- PPP1R15A (protein phosphatase 1 regulatory subunit 15A)
- MRPS6 (mitochondrial ribosomal protein S6)
- JAK1 (Janus kinase 1)

Decreased expression (100):
PTGS2, NAMPT, CYP1B1, FN1, PTMA, HSPA5, CANX, P4HB, HIF1A, RBPJ, HSP90B1, FTH1, CXCL8, COPA, ERO1A, RBM39, RNF145, CENPF, TMSB10, RICTOR, MAP4K4, PRRC2C, RBM25, ACBD3, TPR,
SUCO, OGA, KDM5B, GPCPD1, CALR, SEC23A, S100A6, SOS1, PKM, TM9SF3, TMSB4X, TFG, MCTP2, GOLGA4, BIRC6, WDR45B, HNRNPU, ZNF292, RUNX2, ETV6, VEGFA, HMGB3, SCD, KMT2C, TENT2,
CDC27, NUP58, SYT1, CDC73, POLR2A, UBR5, SPAG9, LCORL, HELZ, MARCHF6, RRBP1, KDM3A, SREK1, PTPN12, NRP1, NPEPPS, WAC, PGK1, CLINT1, CD44, TXNIP, FNBP1, NEK7, EPS8, ETV1,
ARF4, IRAK3, PPP1CB, MIS18BP1, HNRNPH1, NAP1L1, PPP2R2A, HDLBP, UBE2K, HILPDA, UBA6, FAM20C, DHX15, INSIG2, MAP3K2, MKI67, TOP2A, RAD21, RASSF8, PTBP3, AHR, CLTC, COG5, OSMR, USP3

Gene set: 9-ING-41_SW 900
9-ING-41 perturbation in SW 900 cell line (Tahoe Therapeutics)
